CPC016 HEPG2 6H-kn-93-10.0
Homo sapiens, Enrichr library LINCS L1000 Chem Pert

Set type: genes differentially expressed after treatment with a drug or compound
Resource: https://clue.io/

Up-regulated or higher (65):
- ADAM23 (ADAM metallopeptidase domain 23)
- ADCK2 (aarF domain containing kinase 2)
- ADH5 (alcohol dehydrogenase 5 (class III), chi polypeptide)
- AGRN (agrin)
- AKR1B1 (aldo-keto reductase family 1 member B)
- ASRGL1 (asparaginase and isoaspartyl peptidase 1)
- ATP11A (ATPase phospholipid transporting 11A)
- ATP2B3 (ATPase plasma membrane Ca2+ transporting 3)
- B4GALT4 (beta-1,4-galactosyltransferase 4)
- BCLAF1 (BCL2 associated transcription factor 1)
- BCR (BCR activator of RhoGEF and GTPase)
- BICD2 (BICD cargo adaptor 2)
- BNC2 (basonuclin zinc finger protein 2)
- BRCA2 (BRCA2 DNA repair associated)
- BTF3P11 (basic transcription factor 3 pseudogene 11)
- CALM1 (calmodulin 1)
- CARMIL1 (capping protein regulator and myosin 1 linker 1)
- CCDC57 (coiled-coil domain containing 57)
- CCDC92 (coiled-coil domain containing 92)
- CCL25 (C-C motif chemokine ligand 25)
- CDH3 (cadherin 3)
- CLDN7 (claudin 7)
- CRB1 (crumbs cell polarity complex component 1)
- CREB1 (cAMP responsive element binding protein 1)
- CYB561 (cytochrome b561)
- DCAF10 (DDB1 and CUL4 associated factor 10)
- DKFZP434A062 (uncharacterized LOC26102)
- DKK3 (dickkopf Wnt signaling pathway inhibitor 3)
- DYNC2LI1 (dynein cytoplasmic 2 light intermediate chain 1)
- DYRK1B (dual specificity tyrosine phosphorylation regulated kinase 1B)
- DYRK2 (dual specificity tyrosine phosphorylation regulated kinase 2)
- ERBB3 (erb-b2 receptor tyrosine kinase 3)
- F7 (coagulation factor VII)
- FAM149B1 (family with sequence similarity 149 member B1)
- GABRB3 (gamma-aminobutyric acid type A receptor subunit beta3)
- GLP2R (glucagon like peptide 2 receptor)
- HIGD2A (HIG1 hypoxia inducible domain family member 2A)
- HLA-DQB1 (major histocompatibility complex, class II, DQ beta 1)
- HNRNPAB (heterogeneous nuclear ribonucleoprotein A/B)
- IKZF4 (IKAROS family zinc finger 4)
- JPT2 (Jupiter microtubule associated homolog 2)
- KDM4B (lysine demethylase 4B)
- KIF5C (kinesin family member 5C)
- KIRREL1 (kirre like nephrin family adhesion molecule 1)
- KLF9 (KLF transcription factor 9)
- KNL1 (kinetochore scaffold 1)
- KRT12 (keratin 12)
- LAP3 (leucine aminopeptidase 3)
- LEPR (leptin receptor)
- MVB12B (multivesicular body subunit 12B)
- NOX1 (NADPH oxidase 1)
- NOX4 (NADPH oxidase 4)
- NR0B1 (nuclear receptor subfamily 0 group B member 1)
- NR0B2 (nuclear receptor subfamily 0 group B member 2)
- NTRK2 (neurotrophic receptor tyrosine kinase 2)
- PPAN (peter pan homolog)
- PRKX (protein kinase cAMP-dependent X-linked catalytic subunit)
- RMC1 (regulator of MON1-CCZ1)
- SH3BP5 (SH3 domain binding protein 5)
- SLC5A6 (solute carrier family 5 member 6)
- TAF4 (TATA-box binding protein associated factor 4)
- TAF6 (TATA-box binding protein associated factor 6)
- TNK2 (tyrosine kinase non receptor 2)
- UTP14A (UTP14A small subunit processome component)
- XBP1 (X-box binding protein 1)

Down-regulated or lower (58):
ACAA1, ACKR2, ACTB, ADRB3, AGL, ALDH6A1, APLNR, APLP1, APMAP, ATP6V0A2, ATP6V0C, ATP6V1D, ATP8B2, AURKA, BIRC3, CASP1, CCND3, CCT5, CD4, CDC14B, CLCNKB, CLN5, CREBBP, DAXX, DCTN5,
DENND3, ENPP1, EPHA3, FNDC3A, FOXN1, FPGT, GOLGB1, HLA-DRA, HLF, HLTF, IFNA2, ITGA2B, NPEPL1, NTRK2, OLFML2B, OXCT1, PKIG, PTBP2, PYGL, RAB27A, REEP4, RPA1, RPN1, RREB1, RSU1,
SKIC2, SOX11, TMEM230, UTP25, WASHC3, XK, ZNF821, ZNF83
